UBB KO mouse GSE27568 sample 521
Mus musculus, Enrichr library Gene Perturbations from GEO

Study: GSE27568
Set type: genes differentially expressed after knockdown, knockout, mutation or overexpression of the named gene
Resource: http://www.ncbi.nlm.nih.gov/geo/

Up-regulated or higher (126):
- 1200015M12Rik (RIKEN cDNA 1200015M12 gene)
- 1200016E24RIK
- 3930401B19Rik (RIKEN cDNA 3930401B19 gene)
- 4930442P07Rik (RIKEN cDNA 4930442P07 gene)
- Aard (alanine and arginine rich domain containing protein)
- Actb (actin, beta)
- Actr3 (ARP3 actin-related protein 3)
- Aldh1a1 (aldehyde dehydrogenase family 1, subfamily A1)
- Anxa5 (annexin A5)
- Atp5f1e (ATP synthase F1 subunit epsilon)
- Atp5mk (ATP synthase membrane subunit k)
- AU015836 (expressed sequence AU015836)
- B2m (beta-2 microglobulin)
- BC094435 (cDNA sequence BC094435)
- Bex1 (brain expressed X-linked 1)
- Chchd10 (coiled-coil-helix-coiled-coil-helix domain containing 10)
- Clu (clusterin)
- Cnn3 (calponin 3, acidic)
- Cox6b1 (cytochrome c oxidase, subunit 6B1)
- Cpe (carboxypeptidase E)
- Cstb (cystatin B)
- Ctnnb1 (catenin beta 1)
- Dazl (deleted in azoospermia-like)
- Dcn (decorin)
- Dek (DEK proto-oncogene)
- E430024C06RIK
- Ero1a (endoplasmic reticulum oxidoreductase 1 alpha)
- Fdx1 (ferredoxin 1)
- Fgl2 (fibrinogen-like protein 2)
- Fth1 (ferritin heavy polypeptide 1)
- Gm12191 (predicted gene 12191)
- Gm13363 (predicted gene 13363)
- Gm13430 (predicted gene 13430)
- Gm16409 (predicted gene 16409)
- Gm3150 (predicted gene 3150)
- Gm4076 (predicted gene 4076)
- Gm5526 (predicted pseudogene 5526)
- Gm5805 (predicted gene 5805)
- H2ac23 (H2A clustered histone 23)
- Hba-a2 (hemoglobin alpha, adult chain 2)
- Hbb-b1 (hemoglobin, beta adult major chain)
- Hmgn1 (high mobility group nucleosomal binding domain 1)
- Hnrnpab (heterogeneous nuclear ribonucleoprotein A/B)
- Hsd3b1 (hydroxy-delta-5-steroid dehydrogenase, 3 beta- and steroid delta-isomerase 1)
- Hspb1 (heat shock protein family B (small) member 1)
- Ifitm3 (interferon induced transmembrane protein 3)
- Lgals1 (lectin, galactose binding, soluble 1)
- LOC100044627
- LOC100503721
- LOC100505088
- Mat2a (methionine adenosyltransferase 2A)
- Mdh2 (malate dehydrogenase 2, NAD (mitochondrial))
- Mgp (matrix Gla protein)
- Mgst1 (microsomal glutathione S-transferase 1)
- Morf4l1-ps1 (mortality factor 4 like 1, pseudogene 1)
- Myl12a (myosin, light chain 12A, regulatory, non-sarcomeric)
- Ndufa1 (NADH:ubiquinone oxidoreductase subunit A1)
- Ndufa13 (NADH:ubiquinone oxidoreductase subunit A13)
- Nme2 (NME/NM23 nucleoside diphosphate kinase 2)
- Oaz1 (ornithine decarboxylase antizyme 1)
- Pgrmc1 (progesterone receptor membrane component 1)
- Ppia (peptidylprolyl isomerase A)
- Ppib (peptidylprolyl isomerase B)
- Prdx1 (peroxiredoxin 1)
- Ptgr1 (prostaglandin reductase 1)
- Ptma (prothymosin alpha)
- Rbbp7 (retinoblastoma binding protein 7, chromatin remodeling factor)
- Rbm7 (RNA binding motif protein 7)
- Rbmy (RNA binding motif protein, Y chromosome)
- Rbp1 (retinol binding protein 1, cellular)
- Rnaset2a (ribonuclease T2A)
- Rpl10 (ribosomal protein L10)
- Rpl10a (ribosomal protein L10A)
- Rpl13a (ribosomal protein L13A)
- Rpl14 (ribosomal protein L14)
- Rpl18a (ribosomal protein L18A)
- Rpl23 (ribosomal protein L23)
- Rpl23a (ribosomal protein L23A)
- Rpl26 (ribosomal protein L26)
- Rpl28 (ribosomal protein L28)
- Rpl3 (ribosomal protein L3)
- Rpl31-ps12 (ribosomal protein L31, pseudogene 1 2)
- Rpl31-ps17 (ribosomal protein L31, pseudogene 17)
- Rpl34 (ribosomal protein L34)
- Rpl35 (ribosomal protein L35)
- Rpl35a (ribosomal protein L35A)
- Rpl37a (ribosomal protein L37a)
- Rpl38 (ribosomal protein L38)
- Rpl39 (ribosomal protein L39)
- Rpl41 (ribosomal protein L41)
- Rps11 (ribosomal protein S11)
- Rps12 (ribosomal protein S12)
- Rps14 (ribosomal protein S14)
- Rps16-ps2 (ribosomal protein S16, pseudogene 2)
- Rps20 (ribosomal protein S20)
- Rps24 (ribosomal protein S24)
- Rps25 (ribosomal protein S25)
- Rps27a (ribosomal protein S27A)
- Rps27l (ribosomal protein S27-like)
- Rps27rt (ribosomal protein S27, retrogene)
- Rps28 (ribosomal protein S28)
- Rps29 (ribosomal protein S29)
- Rps8 (ribosomal protein S8)
- S100a11 (S100 calcium binding protein A11)
- Sdc4 (syndecan 4)
- Selenop (selenoprotein P)
- Serping1 (serine (or cysteine) peptidase inhibitor, clade G, member 1)
- Snrpe (small nuclear ribonucleoprotein E)
- Snx17 (sorting nexin 17)
- Sparcl1 (SPARC-like 1)
- Srsf5 (serine and arginine-rich splicing factor 5)
- Sumo1 (small ubiquitin-like modifier 1)
- Syce2 (synaptonemal complex central element protein 2)
- Sycp3 (synaptonemal complex protein 3)
- Tex15 (testis expressed gene 15 meiosis and synapsis associated)
- Tipin (timeless interacting protein)
- Tmsb4x (thymosin, beta 4, X chromosome)
- Tpm4 (tropomyosin 4)
- Tpt1 (tumor protein, translationally-controlled 1)
- Tuba1a (tubulin, alpha 1A)
- Tuba1b (tubulin, alpha 1B)
- Txnip (thioredoxin interacting protein)
- Ubc (ubiquitin C)
- Uba52 (ubiquitin A-52 residue ribosomal protein fusion product 1)
- Vim (vimentin)
- Xlr4c (X-linked lymphocyte-regulated 4C)

Down-regulated or lower (474):
0610009L18Rik, 0710001D07Rik, 1110065P20Rik, 1700001L05Rik, 1700006A11Rik, 1700006J14Rik, 1700010B08Rik, 1700010I14Rik, 1700012B09Rik, 1700018B24Rik, 1700018F24Rik, 1700019A02Rik, 1700026J12Rik, 1700028J19Rik, 1700029M20Rik, 1700066D14Rik, 1700097M23Rik, 1700102P08Rik, 1700110I01Rik, 2810025M15Rik, 4930405N21Rik, 4930444F02Rik, 4930544G11Rik, 4930579G24Rik, 4931408D14Rik,
4933406F09Rik, A430005L14Rik, Aamp, Abhd14a, Acot7, Acr, Acyp1, Adad1, Adam2, Adam3, Adam32, Adam5, Agbl5, AK010878, Ak8, Amz2, Ankrd13a, Ankrd54, Ap1m1, Aprt, Arl3, Armc3, Asnsd1, Asrgl1, Atp5f1b,
Atp8b3, Atxn7l3b, Aurka, B9d1, Baz1a, Bbof1, BC051142, Bcap29, Bscl2, Bsg, Btf3, C1qtnf4, Cabcoco1, Calm1, Capza1, Catsperd, Catsperz, Ccdc136, Ccdc181, Ccdc38, Ccnb2, Ccp110, Cct5, Cct6b, Cct7,
Cdc42ep3, Cenpn, Cenpv, Cers3, Cetn1, Cetn4, Cfap161, Cfap184, Cfap206, Cfap263, Cfap299, Cfap36, Cfap97, Chchd6, Chd1l, Chrac1, Cklf, Clec2m, Clgn, Cmtm2a, Cmtm2b, Cog6, Coil, Cops4, Cox4i1,
Cox6b2, Cox7a2, Cox7b2, Cox8c, Coxfa4l3, Crisp2, Crybg3, Csnk2b, Cyct, D030056L22Rik, Dctn2, Ddt, Ddx25, Ddx4, Diablo, Dkkl1, Dap3, Dmac1, Dmrtb1, Dnaaf1, Dnah7b, Dnah8, Dnajb1, Dnajb3, Dnajc15,
Dnajc5g, Dnali1, Dpep3, Dpy19l2, Drap1, Drc1, Dync1i2, Dynlrb2, Dynlt1a, Dynlt2a3, Dynlt2b, Eef1a1, Efhc1, Efhd1, Egln2, Eid3, Eif1b, Eif3k, Elob, Elof1, Elovl2, Elp5, Exosc5, Fabp9, Fam178b,
Fam216a, Fam229b, Fam236e, Fam50b, Fam98a, Fank1, Fau, Fbp1, Fbxw5, Fcgr3, Fhl4, Fnta, Gabarap, Ggnbp1, Gk2, Gkap1, Glt8d1, Gm128, Gm20621, Gm2897, Gm3373, Gm4871, Gm5617, Gm7444, Gm8267,
Gpr160, Gps1, Gpx4, Gramd1c, Gstm5, Gsto2, Gtf2a1l, Gtf2a2, Gtf2e2, Gtsf1, Gykl1, H2ac18, H2az1, Hacd1, Hagh, Haspin, Haus1, Haus4, Hdgfl1, Hint1, Hsbp1, Hsf5, Hsp90aa1, Hspa2, Hspb9,
Ift122, Ift140, Ift172, Ift22, Ift43, Ift46, Ift70a1, Ift70a2, Ift74, Ik, Inha, Insl6, Isyna1, Itgae, Jkampl, Kat8, Kdm3a, Kif9, Kiz, Lancl1, Lancl2, Larp7, Ldha, Ldhal6b, Ldhc,
Limd2, LOC100504120, LOC100504949, Lpcat3, Lrrc23, Lrrc27, Lrrc34, Lrrc46, Lrrc63, Lrwd1, Lsm2, Lsm4, Lyar, Lypd4, Mad2l2, Mael, Marchf11, Mdh1b, Mea1, Med9os, Meig1, Mesp1, Mkrn1, Mns1, Morc2b,
Morn2, Morn4, Morn5, Mpi, Mroh4, Mrpl24, Mrpl39, Mt1, Mt2, Mtmr6, Mzt2, Ncbp1, Ndufa7, Ndufa9, Ndufaf3, Ndufb10, Ndufb11b, Ndufb5, Ndufc1, Ndufs2, Ndufv2, Nek2, Ngly1, Nkapl, Nlrp14,
Nme5, Nol8, Nop10, Nop9, Nphp1, Nscme3l, Nubp2, Nudt18, Nudt4, Nup205, Nup50l, Nxt1, Odad4, Odf4, Oscp1, Pabpc1, Pabpc2, Pabpc6, Pacrg, Papolb, Pbk, Pbp2, Pcbp1, Pcna, Pdcd5,
Pdcl2, Pde3b, Pdha2, Pdzd9, Pebp4, Pfn4, Pgam2, Pgp, Phf10, Phf7, Phkg2, Phospho2, Phpt1, Pierce2, Piwil1, Plaat5, Plpp1, Pmpcb, Polr1d, Polr2k, Pom121l2, Pomt1, Ppa2, Ppm1g, Ppp1cc,
Ppp1r11, Ppp1r14bl, Ppp3r2, Prc1, Prdx6b, Prpf8, Prps1l1, Prss59, Cap1, Psma8, Psmb6, Psmb7, Psmc3, Psmc3ip, Psmd8, Ptchd3, Ptpn20, Pttg1, Pwwp3a, Qrich1, Qrich2, Ranbp1, Ranbp9, Rangrf, Rasl2-9,
Rbakdn, Rdh11, Rhox5, Rimbp3, Rnaseh2a, Rnf126, Rnf19a, Rnls, Ropn1l, Rp9, Rpa1, Rpl36al, Rpl8, Rplp0, Rpn1, Rpn2, Rrp1, Rsph1, Rsph3b, Ruvbl2, Sccpdh, Sdhb, Selenow, Septin12, Serf1,
Sh3glb1, Shcbp1l, Sir2l1, Slc25a39, Slc2a3, Slc2a5, Slco6c1, Smco2, Smg9, Smim8, Snx1, Sord, Spa17, Spag6, Spata1, Spata33, Spata4, Spcs1, Spdya, Speer1h, Spesp1, Spink2, Sprtn, Srp14, Srp68,
Ssh2, Ssmem1, Ssna1, Stag3, Stard6, Stk33, Stpg4, Stt3b, Suclg1, Sugp2, Swi5, Syce1, Syngr4, Taf7l2, Taf9, Tbpl1, Tcam1, Tcea2, Tcfl5, Tcp1, Tcp10a, Tcp10b, Tcp11, Tdrg1, Tekt1,
Tesk1, Timm8b, Tma7, Tmbim7, Tmem18, Tmem230, Tmem97, Tmsb10, Tprg1l, Trim28, Trim37, Trim69, Tsacc, Tsnaxip1, Tsx, Ttc29, Tuba3a, Tuba3b, Txnrd3, Ubb-ps, Ube2d2b, Ube2s, Ube2u, Ubl7, Ubxn6,
Uchl3, Upf3a, Uqcrc1, Uqcrfs1, Usp1, Usp2, Vcp, Vdac2, Vdac3, Vps26a, Vps28, Vrk3, Wfdc15a, Ybx2, Ybx3, Ypel1, Zc3h14, Zfand4, Zfp110, Zfp35, Zfp956, Zmynd10, Znhit1, Znhit2
